Organism: Homo sapiens
Source: Enrichr library Sciplex Drug Perturbation Signatures 2025
Set type: genes differentially expressed after treatment with a drug or compound
Resource: https://jaspar.elixir.no/

Up-regulated or higher (500):
UBAC2, JPT1, COL5A2, CAV1, PPM1G, EP300, UCHL1, TPI1, ZFHX3, RPL23, NEDD8, PIK3C2A, NFAT5, AHNAK, CYP24A1, TNFAIP8, NR5A2, POLR2L, CRIM1, LTBP1, SPINT2, BICC1, ZFAND3, EGFR, PRDX1,
TRNP1, DENND5B, SLCO3A1, GTF2A2, TBL3, COX6B1, TANC1, LDLRAD3, MYOF, DCLK2, GANAB, ESYT1, TIMP2, RPL12, SFTPA2, HNRNPR, NRP1, RPS6KA3, GLO1, GAPDH, GINM1, PTGS2, RPS4X, LAMP1, NIPBL,
EEF2, MOSMO, PPFIBP1, FASN, AP2S1, MAGI2, IGF1R, TM9SF2, TCF7L2, BICDL1, PCYT1A, VMP1, SHC1, TUBA1A, ATP2A2, CKAP4, ATG2B, SPATA17, RAI14, LRGUK, ACD, SYNGR2, BTN3A3, EXOC6B, CLTA,
ITGB1, TGFBI, PLEKHH2, HSP90AA1, ITGAV, NQO1, RPL37A, ZFAND5, AHNAK2, CALU, SSR1, PGRMC1, SMOC1, GLS2, NR6A1, NDUFS5, RERE, PCDH9, HADHA, PIAS1, PACS1, BCAP31, KTN1, AKR1B1, PLOD3,
MAP1B, MBOAT7, FHOD1, ASPH, SAMD12, IDH1, TGFB1, CLTC, LMAN2, PTPRD, ACTR1A, TOM1, NT5C3A, SEMA3A, GALNT1, HIBADH, ATP6V0B, CTSD, EEF1A2, TMEM156, ZFP36L1, HSP90B1, GPRC5A, CPM, SYTL2,
TNFSF15, TMEM41B, MYO9A, EHD2, REST, ATP2B1, PGRMC2, CDK19, NUCB1, PKM, THSD4, ACTN1, ATG9A, RIMS2, KDM5A, AKT3, ATP1B1, CTSA, GDE1, COX4I1, UNC13A, VPS29, GPX2, MFSD1, APLP2,
CAPZB, PNKD, FOXJ3, FGA, MACF1, ARPC2, DAG1, SLC71A2, FAM135A, ABCA3, PDLIM5, TLE4, TPM4, FAT1, LPCAT3, CDC50A, UST, AKR1C2, GPC6, MLEC, PRKD2, HIP1, DKK1, ZER1, ACTG1,
TMEM101, UCP2, ATP6V0D1, ABL2, GOLGB1, EPHX1, EXT1, TM4SF1, CLCN7, TSKU, AKAP12, MUSK, PSENEN, NTN4, AUP1, RPL18, UBA52, VPS13A, CORO1B, SNX24, EIF4A3, MFGE8, S100A10, DOCK4, HSPA5,
LAMP2, RNF167, SVIL, SYT1, THSD7A, PUM1, NRG1, SEMA3C, KRT18, RPS5, DLGAP4, TMEM123, FN1, COPA, IGF2BP1, NR3C1, DUSP5, CAVIN1, UGDH, IGFBP4, SFT2D2, UQCC1, TBCK, TXN2, SLC7A11,
MCM6, DPYSL2, SESN3, SORCS1, OAZ1, SLC9A7, EPHA3, PDIA4, MAP7, PITPNC1, TMEM106B, CD151, RSPO3, S100A4, EIF3H, IER3, CLDN2, VIM, MKLN1, ANKRD6, SUN2, NCOA7, DCBLD2, CNKSR3, MDH2,
HCFC1R1, RDX, PRSS23, PRCC, PARK7, RTN3, RFX7, ACLY, SLC38A1, BCL2L1, GGCX, ERGIC1, GSPT1, S100A11, PPIB, DPY30, MAML2, CYB5B, KCTD1, AKR1B10, POF1B, ARID5B, HM13, GNS, SLFN5,
KDELR1, TOM1L2, ROCK2, TNRC6B, ATRAID, PDCD6, ATP6V0E1, MBNL1, FBXO34, MGLL, CD81, MARCHF9, CALR, FRMD5, MAP3K9, CTSB, MTPN, MEGF9, HACD3, HELZ, PRRC2C, PCYOX1, ALDH1A1, BBS9, ITGA6,
ANXA1, LMAN2L, RPS17, FLNA, SLC52A2, NHS, DSPP, LIPH, NCOA3, CXXC1, AKR1C3, PDIA6, EMC7, PDE3A, LRPAP1, MRPL12, TUFM, TMBIM6, PON2, ITGA2, TNS3, HSD17B14, KRR1, NFIA, EFTUD2,
MARCKS, ELF3, EYA4, MACROD2, GLIS3, MYADM, BLVRB, HIF1A, ACTN4, ARL6IP5, GTF2F1, CPNE3, TAX1BP1, MTCL2, CPEB4, CCDC80, CAP1, DSG2, CHST11, SAMD8, RNF145, PACRGL, RBM20, CHD4, FKBP4,
LIMCH1, SLIT3, CADM1, HOMER2, ROBO1, RNF43, PDE4B, CREB1, IGF2R, CLSTN1, JARID2, WDR1, PON3, TMEM9, NEDD4, SLC35B4, BSG, RNF121, SF3B3, AP4E1, SEC61A1, PLEC, EXOSC1, IKBIP, RPS2,
AKR1C1, DUSP4, NRIP1, TFPI2, RNASEK, JUP, CST3, ALCAM, MKNK2, RNF10, KRT8, ADD3, APLP1, PLOD2, MAP3K20, JAZF1, CLU, ERP29, SLMAP, H3-3B, KRT19, UBL4A, CNIH1, UTRN, GPC1,
MAML3, AFF1, DNM3, AOPEP, RUVBL2, NRM, CLPTM1, CS, CNNM1, EPC1, ELOF1, RAD51B, FADS2, MAVS, SCD, MYEOV, SSH2, SNX29, HSD17B12, DHCR24, ORMDL2, GOPC, SERPINE1, PDK4, RPS19,
HACD2, RPL19, PAPOLG, SFMBT2, SULF2, HEATR5A, FSTL4, YWHAB, RAPGEF2, FGD6, NR4A1, ATP5F1A, RPL4, G6PC3, ITGB4, ENO1, CD44, FNDC3B, ADGRG6, ATP8B2, INHBB, PDZD8, ARHGAP18, BBX, S100A6,
TGOLN2, RPL8, FAU, BCL11B, ERP44, PDSS2, GNG12, ZNF609, HCFC1, CEBPZOS, ZNF75A, RNFT2, COX5B, WWTR1, TGM2, ERC2, LY6E, FBN2, PHB2, ANTXR1, DDOST, AGFG1, SYNE2, HSPD1, CALM1,
ITGA3, BASP1, VCL, EREG, OSMR, ARID4A, EIF4G3, CNBP, SCN9A, DST, PDE7B, RARS1, TRIOBP, PSME2, PXK, RPLP2, MTDH, P4HB, ZMYND8, MAN1A2, RIPK2, PTPRJ, TUT7, TMEM267, RAB8B

Down-regulated or lower (500):
AARS1, ABCC1, ABCC2, ABCC3, ABCC4, ABL1, ABLIM1, ABTB3, ACACA, ACIN1, AFF4, AGAP1, AGO2, AGO3, AGR2, AHI1, AK1, AKAP13, ALDH3A1, ALDH3B1, ANK3, ANKRD11, APBB2, ARHGAP12, ARHGAP21,
ARHGAP26, ARHGAP35, ARHGAP5, ARHGEF28, ARID1A, ARID1B, ASAP1, ASXL1, ATE1, ATM, ATRN, ATXN3, ATXN7L1, AVL9, BAIAP2L1, BAZ1B, BAZ2B, BCAS3, BCAT2, BICD1, BIRC6, BPTF, BRAF, BRI3BP, BRIP1,
BTAF1, BZW2, C2CD2, CA12, CACNA1D, CAMKMT, CAPNS1, CBFA2T2, CBX3, CCDC138, CCDC91, CCND1, CCNI, CDC27, CDHR3, CDK13, CDR2, CEACAM6, CEBPZ, CELSR1, CENPF, CENPP, CEP112, CEP170, CEP350,
CLASP2, CLIP1, CLIP2, CMIP, CNOT6, CNTNAP3B, COA1, COMMD10, COP1, CPLX2, CPT1A, CREBBP, CRK, CSNK1A1, CUL1, CUL4A, CUX1, CYP20A1, CYRIB, CYSTM1, DAND5, DDX56, DDX6, DEK, DENND5A,
DGKD, DHDDS, DIAPH2, DIAPH3, DIS3L, DIS3L2, DLG1, DLG5, DLGAP3, DNAAF9, DNM1, DNM2, DNMT3A, DOCK10, DOCK5, DOCK9, DROSHA, DSN1, DTNB, ECPAS, EEF1D, EFNA5, EGLN1, EHBP1, EIF2AK1,
EIF3B, ELF2, ELMO1, EPB41L1, EPC2, ERI3, ESYT2, ETFA, ETNK1, EVA1C, EXOC6, EZR, FAF1, FAF2, FAM107B, FAM13B, FANCA, FANCI, FBXO17, FCHSD2, FGFR1, FHIT, FLNB, FOCAD, FOSL1,
FOXK2, FOXP1, FTH1, FTL, FUS, G3BP1, GABRB3, GART, GATAD2B, GCLC, GCLM, GEN1, GFPT1, GLG1, GLYR1, GMDS, GOSR1, GPATCH8, GPCPD1, GPHN, GPR39, GSE1, GTF2IRD1, HDLBP, HECW1,
HP1BP3, IARS1, ICE2, IGF2BP3, IGFBP3, IGSF11, INO80, INPP4B, INVS, IPO7, IPO9, IQGAP1, IRS2, JMJD1C, KANK1, KANSL1, KCMF1, KDM2A, KDM4C, KHDC4, KIF11, KIF13A, KIF14, KIF18B, KLF12,
KNL1, KPNA1, KRT81, KYNU, LARP1, LIMS1, LLGL2, LMNA, LPGAT1, LRIF1, LRMDA, LRP5, LRP8, LRRFIP1, LUC7L, MAP3K2, MAP4K4, MAPK1IP1L, MAPK6, MATN2, MBTD1, MCM4, MCU, MED13, METTL16,
MGST1, MIPOL1, MKI67, MLLT10, MORF4L1, MORF4L2, MPG, MPHOSPH9, MPP3, MRTFA, MSH3, MSI2, MSRA, MUC5AC, MUC5B, MYO10, MYO18A, MYO19, MYO1D, MYO1E, MYO9B, NCOA1, NCOA2, NCOA6, NCOR1,
NDUFAF6, NEB, NETO2, NF1, NFATC3, NFE2L2, NFX1, NIPSNAP2, NOL10, NOP56, NOP58, NOSTRIN, NPAS2, NRCAM, NSD1, NSD2, NSMCE2, NUCKS1, NUDCD3, NUP107, NUP160, NUP210, OLA1, OPA3, OPHN1,
PAFAH1B1, PAPOLA, PARD3, PATJ, PCSK6, PDE10A, PDE4D, PDE7A, PDE8A, PER2, PFN1, PGAP1, PHACTR2, PHACTR4, PHC3, PHF14, PHF20, PHF21A, PHGDH, PHLPP1, PI4KA, PIGL, PIK3CB, PLCB1, PLCH1,
PLD5, PLEKHA5, PLEKHA6, PMEPA1, POC1B, POGZ, POLR1A, PPM1B, PPP1R13B, PPP1R9A, PPP2R2C, PPP2R5E, PPP3CA, PPP6R2, PPP6R3, PRC1, PRELID2, PRKAR2A, PRKCA, PRKDC, PRMT3, PRPF8, PRR12, PSD3, PTGR1,
PTK2, PTPN12, PTPN4, PUS7, R3HDM2, RAB10, RAB3GAP2, RABGAP1, RAD21, RAP1B, RAPGEF1, RBFOX2, RBFOX3, RBM23, RBM33, RBM39, RBM47, RBM6, RBPMS, RHOBTB1, RHPN2, RICTOR, RILPL1, RIOK3, RNASE3,
RNF169, RNF19A, RNF213, RPH3AL, RPL27A, RPL29, RPRD2, RPS27A, RRBP1, RSF1, RSL1D1, RSRC1, SCAPER, SCFD1, SENP6, SEPTIN6, SERINC5, SERPINA2, SETD2, SFPQ, SH3D19, SH3RF2, SHANK2, SHLD2, SHMT1,
SHTN1, SIK3, SIN3A, SINHCAF, SIPA1L3, SLA2, SLC12A2, SLC22A3, SLC25A21, SLC25A43, SLC30A5, SLC39A11, SLC3A2, SLC45A4, SLC6A6, SLC7A5, SLTM, SMAD2, SMAD3, SMC4, SMG1, SMG6, SMOX, SMURF1, SND1,
SNX8, SOS1, SP3, SPAG9, SPATS2, SPG11, SPIDR, SPPL2A, SREBF2, SRGAP1, SRSF4, ST6GAL2, STIL, STRBP, STX8, SUCLG2, SUPT5H, SUZ12, SYT17, TACC2, TAF15, TAOK1, TBC1D5, TBC1D8, TBX18,
TCF25, TENT4A, TET3, THADA, THOC2, TMEM120B, TMEM164, TMEM245, TMEM51, TMOD3, TNKS, TNPO1, TNRC6A, TOPBP1, TP53, TRA2A, TRAF3, TRAM1, TRAPPC9, TRPM7, TTC17, TTC28, TTLL10, TUBA1B, TUBB,
TXNRD1, UBA2, UBAP2, UBE2D2, UBE2K, UBR3, UBTF, UNC13B, USO1, USP24, USP25, USP33, USP34, USP37, USP47, USP6NL, VPS13B, VPS35L, VPS51, VPS53, VRK2, VWA8, WAC, WDFY3, WDR33,
WDR44, WDR72, WNK1, WWC3, WWOX, XPO7, XRCC5, YARS1, YLPM1, YWHAZ, ZBTB20, ZBTB35, ZCCHC7, ZKSCAN1, ZMAT4, ZMYM2, ZMYM4, ZNF207, ZNF280D, ZNF367, ZNF638, ZNF644, ZRANB3, ZSWIM6, ZZEF1

Gene list: A549 BELINOSTAT 100NM 24H
